Organism: Homo sapiens
Source: Enrichr library LINCS L1000 Chem Pert
Set type: genes differentially expressed after treatment with a drug or compound
Resource: https://clue.io/

Up-regulated or higher (117):
AASS, ABCA4, ABI2, ACSF2, ACTG1, ADD3, ADH5, ALDH1L1, ALG12, ANGPT2, ANKMY1, ANKRA2, ANP32A, APC2, APOE, ARHGAP35, ARHGEF15, ARHGEF3, ASMT, ASRGL1, ATP11B, BIRC2, BTG3, C2CD5, C5,
CAPN6, CASP10, CBLL1, CCDC144A, CCL25, CCR9, CDC40, CDH3, CDHR1, CDKN2A, CEBPD, CEP76, CFH, COCH, COL8A2, COTL1, CPA2, CPD, DCAF10, DCAF11, DCK, DCUN1D4, DDX4, DIO3, DRD2,
DTNA, DUSP22, DYNC2LI1, EDDM3B, ERLIN1, EZH1, FAM149B1, FBXL6, FBXO11, FBXO9, FLJ42627, FOXN3, FRMPD1, GHR, GNA11, GTF2H3, GYS1, HAVCR1, HLF, HUS1, INF2, ING1, ITGA4, ITSN2, JUN,
KCNJ12, KCNJ5, KCNN4, LGALS4, MAIP1, MEAK7, MLEC, MPC2, NEUROG3, NKAPD1, NMT1, NOTCH1, PAIP1, PAX4, PHKA1, PLCE1, PLS1, PMM2, POP4, PRPF4, RAP1GAP, RPS6KA1, SCCPDH, SDHAF3, SLC2A6,
SMC1A, SNCA, SPDL1, ST6GAL1, STIMATE, TANK, TAX1BP1, TBC1D1, TCERG1, TFEB, TLCD3A, TNFAIP8, TSPAN3, UNC93B1, UTP25, VAV3, VWA7

Down-regulated or lower (78):
- KDSR (3-ketodihydrosphingosine reductase)
- POLR1HASP (POLR1H antisense, pseudogene)
- AVEN (apoptosis and caspase activation inhibitor)
- ASGR1 (asialoglycoprotein receptor 1)
- BMP15 (bone morphogenetic protein 15)
- CYLC1 (cylicin 1)
- NPC1 (NPC intracellular cholesterol transporter 1)
- TXNL4B (thioredoxin like 4B)
- ANK2 (ankyrin 2)
- DOCK9 (dedicator of cytokinesis 9)
- ARID1A (AT-rich interaction domain 1A)
- ZPBP (zona pellucida binding protein)
- GUK1 (guanylate kinase 1)
- NUP133 (nucleoporin 133)
- KLK13 (kallikrein related peptidase 13)
- CHRNA5 (cholinergic receptor nicotinic alpha 5 subunit)
- LPGAT1 (lysophosphatidylglycerol acyltransferase 1)
- NRAS (NRAS proto-oncogene, GTPase)
- ACOT7 (acyl-CoA thioesterase 7)
- API5 (apoptosis inhibitor 5)
- CXXC1 (CXXC finger protein 1)
- RECK (reversion inducing cysteine rich protein with kazal motifs)
- OXCT1 (3-oxoacid CoA-transferase 1)
- LAMB4 (laminin subunit beta 4)
- EGFL6 (EGF like domain multiple 6)
- FBN1 (fibrillin 1)
- ZP2 (zona pellucida glycoprotein 2)
- ZNF93 (zinc finger protein 93)
- DNPH1 (2'-deoxynucleoside 5'-phosphate N-hydrolase 1)
- ZRSR2 (zinc finger CCCH-type, RNA binding motif and serine/arginine rich 2)
- ZYX (zyxin)
- DDB2 (damage specific DNA binding protein 2)
- GPRC5B (G protein-coupled receptor class C group 5 member B)
- ZSCAN12 (zinc finger and SCAN domain containing 12)
- TMEM242 (transmembrane protein 242)
- FPGT (fucose-1-phosphate guanylyltransferase)
- MRPL19 (mitochondrial ribosomal protein L19)
- GCNT3 (glucosaminyl (N-acetyl) transferase 3, mucin type)
- ZSCAN16 (zinc finger and SCAN domain containing 16)
- UBE2L6 (ubiquitin conjugating enzyme E2 L6)
- KRIT1 (KRIT1 ankyrin repeat containing)
- ZZEF1 (zinc finger ZZ-type and EF-hand domain containing 1)
- DKC1 (dyskerin pseudouridine synthase 1)
- CYP1A1 (cytochrome P450 family 1 subfamily A member 1)
- PLCB3 (phospholipase C beta 3)
- BID (BH3 interacting domain death agonist)
- HFE (homeostatic iron regulator)
- ZNHIT1 (zinc finger HIT-type containing 1)
- ZNF839 (zinc finger protein 839)
- DR1 (down-regulator of transcription 1)
- DOT1L (DOT1 like histone lysine methyltransferase)
- DPP6 (dipeptidyl peptidase like 6)
- EID1 (EP300 interacting inhibitor of differentiation 1)
- NPAS2 (neuronal PAS domain protein 2)
- CAPRIN1 (cell cycle associated protein 1)
- ZNF84 (zinc finger protein 84)
- RREB1 (ras responsive element binding protein 1)
- NABP2 (nucleic acid binding protein 2)
- CALM3 (calmodulin 3)
- LHX1 (LIM homeobox 1)
- IDH2 (isocitrate dehydrogenase (NADP(+)) 2)
- SLC26A1 (solute carrier family 26 member 1)
- ARFIP1 (ARF interacting protein 1)
- OPRM1 (opioid receptor mu 1)
- CACNA1I (calcium voltage-gated channel subunit alpha1 I)
- FAM13A (family with sequence similarity 13 member A)
- CDC14A (cell division cycle 14A)
- PAICS (phosphoribosylaminoimidazole carboxylase and phosphoribosylaminoimidazolesuccinocarboxamide synthase)
- ADCY1 (adenylate cyclase 1)
- TMT1A (thiol methyltransferase 1A)
- ZNRF4 (zinc and ring finger 4)
- GOLPH3 (golgi phosphoprotein 3)
- CIT (citron rho-interacting serine/threonine kinase)
- CYP2A6 (cytochrome P450 family 2 subfamily A member 6)
- CCL22 (C-C motif chemokine ligand 22)
- CCL5 (C-C motif chemokine ligand 5)
- ATXN1 (ataxin 1)
- CAPNS1 (calpain small subunit 1)

Set: CPC006 HT29 24H-tw 37-10.0
